4-AMINOSTILBENE
Homo sapiens, Enrichr library LINCS L1000 Chem Pert Consensus Sigs

Set type: genes differentially expressed after treatment with a drug or compound
Resource: https://maayanlab.cloud/sigcom-lincs/#/Download

Up-regulated or higher (247):
ABCD3, ABCG2, ACAA1, ACADM, ADD3, AGTR1, AK4, AKR1B1, AKR1B10, AKR1C1, AKR1C2, AKR1C3, ALDH1L1, ALDH3A1, ALDH4A1, ALDH5A1, ALDH6A1, ALDH8A1, AMACR, ASAH1, ASB13, AVPI1, AZU1, BAG1, BAMBI,
BCL11A, BCL2A1, BHLHE41, BIRC3, BPHL, BTG1, BTN3A2, BTN3A3, CA12, CALML3, CAMLG, CCN5, CCNB1, CD52, CD9, CFD, CFDP1, CIAO3, CLC, CLGN, CLU, CNIH4, COG7, COMMD3, CPA3,
CRISP3, CSGALNACT1, CST7, CSTA, CXCL1, CXCL13, CXCL14, CXCL5, CXCL9, CYB5A, CYP4F3, DEFA4, DLD, DNAJB9, DNAJC12, DNMT3A, DSTN, E2F2, EIF2S3, ELANE, EPHX1, ERAP1, ERMP1, FABP4, FAH,
FOXE1, FTH1, FXYD3, FYB1, GABARAPL2, GAS1, GCA, GCH1, GCLM, GLUD1, GMDS, GPM6B, GPX2, GREM1, GRN, GZMA, HADH, HINT1, HMG20B, HMGCS1, HMGCS2, HMOX1, HSPA1A, HSPA2, IFT20,
JAG1, KAZN, KRCC1, KRT13, KRT14, KRT15, KRT17, KRT5, KRT6A, KRT6B, KRT81, KYNU, LIMCH1, LIPA, LMO4, LPAR1, LTF, LXN, LY75, LYPLA1, MAP2K5, MAP7, MGST3, MKKS, MMP12,
MPC1, MPO, MREG, MSMO1, MYLIP, NDRG1, NEBL, NMRK1, NNMT, NPR3, NQO1, NQO2, NRCAM, NSL1, NTRK2, NUPR1, NVL, OARD1, OPN3, PAH, PAPSS2, PBX1, PCNA, PDGFRL, PEBP1,
PGD, PHGDH, PI3, PIP, PIP5K1B, PIR, PJA2, PLGRKT, PLOD2, PLPP2, PLPP3, PNRC1, PRG2, PRR4, PRSS21, PRTN3, PSMB9, PSPH, PTER, PTP4A1, PTPRM, RAB29, RAB4A, RARRES1, RBKS,
RBM34, RCAN1, RIN2, RNF5, RRAGD, S100A12, S100A2, S100A7, S100A8, S100A9, S100P, SCD, SCGB2A2, SELE, SEMA6A, SERINC5, SERPINB3, SERPINB4, SERPINI1, SH3YL1, SIRT5, SLC17A5, SLC1A1, SLC1A4, SLC26A2,
SLC27A2, SLC39A8, SLC47A1, SLC4A4, SLPI, SMARCA2, SMC1A, SOD2, SORBS2, SPINT2, SPRR3, SQSTM1, STAR, STAT1, TAP1, TAPBP, TBC1D4, TBX2, TCIM, TCN1, TDP2, TMEM106B, TMEM45A, TNFAIP2, TNFAIP6,
TNS3, TOB1, TOX3, TP63, TPSAB1, TRAPPC3, TRIB2, TRIM16, TRIM29, TRMT1L, TSC22D3, TSKU, TSPO, TST, UCHL1, UROS, VCAM1, VLDLR, VNN1, WWOX, YPEL5, ZNF302

Down-regulated or lower (249):
A2M, ABHD11, ACTB, ACTC1, ACTN4, ACVR1, ADAM19, ADGRA3, ADIPOR2, ADORA2B, ADRM1, AKAP12, ALDH1A2, ALDH1A3, ANPEP, ANXA11, AREG, ARHGDIB, ASL, BAZ1A, BAZ2A, BLNK, BRD9, CASP10, CCN2,
CCNE1, CD151, CD200, CD55, CD93, CD99, CDC20, CDC34, CEACAM5, CEBPZ, CHD7, CIT, CLCA1, CLDN3, CLDN4, CLTB, COL18A1, COL1A1, COL1A2, COL3A1, COL5A2, COL6A1, COL6A2, CRABP2, CSNK1A1,
CSNK1D, CXCR4, DBN1, DDX3Y, DEFA5, DEFA6, DHRS2, DKK1, DLC1, DNMBP, DUSP2, EGR2, EGR3, EIF1AY, EIF4G1, EIF5B, ELK3, ELL2, EMP1, EMP3, ENC1, ENG, EPS8L1, F13A1, FBXW7,
FCGR2A, FILIP1L, FOSL1, FSTL1, FXYD5, GEM, GLIPR1, GNAS, GRIA2, GSTT1, HBEGF, HNMT, HOXB2, HOXB6, ID1, ID2, IER3, IFITM1, IFITM2, IFITM3, IFT57, IGFBP2, IGFBP5, IL13RA2, INAVA,
INPP5A, JMJD6, JPT1, KANK2, KCTD14, KDM5D, KDM6B, KHNYN, KIAA0232, KIF5C, KLF10, KRT18, KRT19, LAMA4, LAMP5, LAT2, LGALS1, LGALS3, LIF, LMO2, LPAR6, LPCAT1, LYPD1, MAGEA12, MAGEA3,
MAGEA6, MAGEB2, MAN2A1, MDK, MEIS2, MGP, MMP2, MPP1, MSX1, MT1E, MTMR11, MXRA7, NECTIN2, NID1, NMU, NPLOC4, NT5DC2, NUSAP1, NYNRIN, ODC1, OLFM4, OLFML3, OXTR, PAGE4, PCGF3,
PCP4, PDE4A, PEA15, PELI1, PGC, PGGHG, PHLDA2, PIM1, PLA2G2A, PLAGL2, PLAUR, PLBD1, PLIN2, PLXNA2, PLXND1, PMM2, PNN, POLR2L, POSTN, PRSS8, PSMD2, PSME4, PTGER3, PTP4A3, RAD51C,
RARA, RBP1, RBPJ, RCOR1, REG1A, REG1B, REG3A, RGS4, RGS5, RHBDF1, RNASE1, RPS4Y1, RPS6KA3, RRP12, S100A10, S100A6, SCD5, SCG5, SEC62, SERPINB2, SERPINF1, SETD5, SFTPA2, SFTPB, SH2B3,
SINHCAF, SIRT3, SLC29A1, SLC39A4, SLC43A3, SMAD7, SMAGP, SMARCA1, SMTN, SOX11, SPATA2L, SPINK1, SPINK4, SPON2, SPRY4, SPTAN1, SRRT, SST, SSX1, ST14, STAT6, STK38L, TACC3, TBC1D1, TBCD,
TENT4A, TFPI2, TGFB1, TGFBI, THBS1, THBS2, TIMP1, TK1, TLR4, TMEM158, TMSB15A, TNNT1, TOP1, TRIB1, TRIP13, TSC22D2, TSPAN5, TUBB2A, TUBB3, TUBB6, UBE2S, VCAN, ZEB1, ZNF22
